Set: LJP006 LNCAP 24H-AZD-8055-10
Species: Homo sapiens
Database: Enrichr library LINCS L1000 Chem Pert
Set type: genes differentially expressed after treatment with a drug or compound
Resource: https://clue.io/

Up-regulated or higher (164):
ANKRD36B, RPS11, MAGED1, PTEN, SECISBP2L, TLE1, CTSA, IRS2, SEMA4C, HECA, LGALS8, PDLIM5, N4BP2L2, NPIPA1, TSC2, HEATR1, PKD1P1, FOXN3, PCBP2, ZNF91, GOLGA8B, GJA1, ABCA1, ENOSF1, PRKD1,
SLC25A16, ZKSCAN1, SLC35E2B, ALG13, TIMP1, LDOC1, LIMS1, PLXNA1, EIF4B, PILRB, ATMIN, ID4, LAMA3, RRAGD, BEX3, AMDHD2, WDR45, GPX4, OGT, HBP1, SORL1, PDGFC, KAT6B, LOC100272216, SLC4A4,
IRS1, FOXO1, ZNF292, MFAP5, ERBB2, AMIGO2, SFRP4, IDS, CSGALNACT1, LETMD1, KIF13B, NOP53, ZSCAN18, TPP1, TTC17, PLPP1, CIRBP, INSR, PTN, GHR, TNFRSF21, CD55, CST1, BNIP3L, SELENOP,
RPL31, SF3A2, STX1A, DLK1, PSD3, MLPH, IGFBP3, NSG1, NEAT1, SAT1, DPP4, ME3, MID1, ENPP2, BHLHE41, SQSTM1, RETREG2, SERINC1, GLUL, ZMIZ1, CDC42BPB, ASAH1, SLC75A1, IMPDH2, FOXO3,
IGBP1, RSRP1, GULP1, SYT17, NOTCH2NLA, TARBP1, RPL27A, GPR137B, DUSP4, LGALS3, KIZ, ENPP1, EPHX1, RPL38, VAT1, DCLK1, CAMLG, MUM1, MPO, GCC2, PLEKHA5, COCH, CELF2, COMP, LOC399491,
JADE2, TNFSF10, HSD17B11, VPS51, CDK19, PAWR, C2CD5, RNASET2, SMYD2, CHI3L1, GALC, FXR1, OPTN, LAMB2, TOMM20, GOLGA8A, SLC25A6, TENT5A, GATAD1, S100A12, ITM2B, ZNF277, GSPT2, KDM3A, DIAPH2,
PLAAT3, IDUA, LGR4, SPATA20, DNAJB2, GOLGA8H, CSNK1D, GPNMB, BCAM, RANBP2, RAP1GAP, ATP9A, MAP7, H1-2

Down-regulated or lower (135):
CCNE2, DDIT4, RFC4, PELI1, MCM10, CCNA2, ASF1B, RPL39L, RAD51, WARS1, PMAIP1, PHGDH, NME1, SNRNP25, SESN1, GINS2, CDKN1A, DCK, MBP, TMPO, LMNB1, IDH2, EREG, SHCBP1, EZH2,
TK1, ZWINT, CDC7, TMEM97, MCM3, PSAT1, RAD51AP1, GINS1, AKR1B10, MELK, CKLF, DIO1, DSCC1, CDC6, MFAP4, PCK2, POLR2K, ENO1, COTL1, PNP, TIGAR, PCNA, PSENEN, CLIC4, ECI2,
RFC3, RCAN1, PSPH, VTCN1, DBI, ACOT7, PYCR1, PRR15L, TIMELESS, NQO1, IDI1, CDC45, CEBPG, MAD2L1, NTRK2, CDK1, SQLE, CENPU, RAB5IF, CDK2, RNASEH2A, CBR1, H2AX, CCND3, DCTPP1,
CDCA4, MTHFD2, CKS1B, FABP1, GINS3, VRK1, RFC5, TRA2B, TUBG1, ELOVL6, KYNU, GSTM3, POLE3, SDF2L1, AK2, ASNS, DTL, PDSS1, FEN1, PKIA, TRIP13, ATF3, NAT1, ITGAE, PCLAF,
RRM2, EIF4EBP1, ATAD2, RFC2, LRRC59, FLRT3, FANCI, LSM1, MCM2, PIP, POLR3K, RMI1, OLFM1, BIRC5, MARS1, CHEK2, MCM6, STMN1, TYMS, CDC25A, MYCBP, PIK3R3, EBP, LSM4, SKP2,
ATF5, MCM5, CKAP4, GATA3, CXCL10, GALNT12, RAD51C, H4C3, RFX5, HNRNPAB
